Set: Rosiglitazone effect on PRDM16-deficient inguinal white adipose tissue 77999 mouse GSE35011 sample 3099
Species: Mus musculus
Database: Enrichr library Drug Perturbations from GEO
Study: GSE35011
Set type: genes differentially expressed after treatment with a drug or compound
Resource: http://www.ncbi.nlm.nih.gov/geo/

Up-regulated or higher (271):
Abracl, Acot7, Acta1, Acta2, Actg1, Actn4, Adam9, Akap12, Akr1b1, Anp32b, Arl1, Arpc2, Arpc5, Atp6v0c, Basp1, BC023829, Birc5, Btf3, Cacybp, Calr, Calu, Cbfb, Ccl5, Ccng1, Cct2,
Cct5, Cct6a, Cct7, Cdk1, Cdkn1a, Cfl1, Ckap4, Clic1, Clptm1l, Cltc, Cnih1, Cnn1, Cnn2, Col3a1, Copa, Dad1, Dcn, Ddx39a, Degs1, Dpt, Dstn, Dynll1, Eef1b2, Eef1d, Eef1e1,
Eef1g, Eef2, Eif1, Eif2s3x, Eif3i, Eif4a1, Eif4a3, Eif4g2, Eif4h, Eif5a, Eif6, Ero1a, Fbn1, Fkbp1a, Fkbp9, Flna, Fstl1, Gm10268, Gm10269, Gm10709, Gm11847, Gm12191, Gm12508, GM19420, Gm2710,
Gm5805, Gm6788, Gm8225, Gns, Golga7, Gstp1, H2ac23, H2az1, H2bc13, H2bc4, Hif1a, Hmgb1, Hmgn2-ps1, Hsp90aa1, Hsp90ab1, Hsp90b1, Hspa5, Hspa8, Hspb1, Hspe1, Ifi211, Ifitm2, Ifitm3, Il6, Impdh2,
Kdelr3, Kpna2, Krt19, Laptm4a, LOC100044627, LOC100503055, LOC100504949, LOC630855, Maged1, Magoh, Manf, Mmd, Mmp14, Morf4l1, Morf4l2, Mrfap1, Msn, Myadm, Myl9, Nap1l1, Nme2, Nop56, Npm1, Nutf2, Oat,
Odc1, Ostc, P4hb, Pcbp1, Pcna, Pcolce, Pdia3, Pdpn, Pdzrn3, Pfn1, Pgrmc1, Phldb2, Pls3, Postn, Ppib, Prl2c2, Prmt1, Prss23, Psat1, Psma3, Psma5, Psmc2, Psmc4, Ptges3, Ptgs2,
Ptma, Rab11a, Rack1, Ran, Ranbp1, Rbbp7, Rbm3, Rcn1, Rnase4, Rnf145, Rpl10, Rpl10a, Rpl11, Rpl13a, Rpl14, Rpl14-ps1, Rpl17-ps9, Rpl18, Rpl19, Rpl21, Rpl22, Rpl27, Rpl27a, Rpl28, Rpl3,
Rpl31-ps17, Rpl34, Rpl35, Rpl35a, Rpl36al, Rpl36a, Rpl37a, Rpl37rt, Rpl38, Rpl39, Rpl4, Rpl6, Rpl7, Rpl8, Rpn1, Rps10, Rps11, Rps12, Rps13, Rps14, Rps15a, Rps16-ps2, Rps17, Rps18-ps6, Rps2, Rps20,
Rps21, Rps24, Rps27a, Rps27rt, Rps29, Rps3, Rps3a1, Rps5, Rps7, Rps8, Rps9, Rpsa, Rrbp1, Rrm2, Rrs1, Saa3, Sec13, Sec61g, Selenos, Septin7, Septin9, Serp1, Serpinb2, Serpinb9h, Serpine2,
Spp1, Sh3bgrl3, Slbp, Slc38a2, Slc39a7, Snhg6, Snhg8, Snrpa1, Snrpd2, Snrpe, Snrpg, Snx17, Snx3, Srm, Srp54a, Srsf9, Ssr3, Sumo2, Taf9-ps, Tagln, Tagln2, Tceal8, Tcp1, Tfdp1, Tfpi2,
Thbs2, Thy1, Timp1, Tmed2, Tmsb4x, Tpm1, Tpm2, Tpm4, Tuba1a, Tubb5, Tubb6, Txn1, U2af1, Ube2c, Vbp1, Vim, Vkorc1, Wnk1, Ybx3, Ywhah

Down-regulated or lower (329):
Aadac, Acaa1b, Acaa2, Acad11, Acadl, Acadm, Acadvl, Acly, Aco2, Acot13, Acox1, Acsl1, Acss2, Adh1, Adig, Adipoq, Adipor2, Agpat3, Ak2, Aldh1a7, Aldh6a1, Aldh9a1, Anxa5, Aplp2, Apod,
Apoe, Arl4a, Arxes1, Aspa, Atp5f1a, Atp5f1c, Atp5f1d, Atp5f1e, Atp5mc3, Atp5me, Atp5mf, Atp5mj, Atp5mk, Atp5pd, Atp5pf, AW112010, BC031181, Bkgd, Bnip3, Bscl2, Bsg, Bud31, C1qtnf12, C3, C4b,
C9orf72, Ca3, Calm2, Cav1, Cavin2, Cd164, Cdo1, Cebpb, Ces1d, Cfd, Chchd10, Chchd2l2, Cidec, Clic4, Cmbl, Cox17, Cox19, Cox4i1, Cox5b, Cox6a1, Cox6b1, Cox7a1, Cox7a2, Cox8a, Coxfa4,
Cpt1b, Cs, Csde1, Cstb, Ctla2a, Ctsb, Ctsd, Ctss, Cyb5b, Cyc1, Dbi, Ddx3x, Decr1, Dgat1, Dhrs4, Dipk1b, Dlat, Dnajb9, Dnajc15, Dram1, Ech1, Echdc1, Echs1, Eci1, Eci2,
Efr3a, Egln3, Ehhadh, Ell2, Elovl3, Eno1b, Ephx2, Ermp1, Etfa, Etfb, Etfdh, Etfrf1, Fabp5, Fah, Fam162a, Fasn, Fdps, Fdx1, Fh1, Fhl1, Fxyd1, G0s2, Gapdh, Gas6, Gcsh,
Ghitm, Ghr, Glul, Cycs, Gm10221, Gm16374, Gm3150, GM3601, Gm4076, Gm9790, Gng5, Gpam, Gpcpd1, Gpd1, Gpi1, Gpx4, Grpel1, Gyg1, H2-K1, H2-Q10, H2-Q7, H4c3, Hacd2, Hacl1, Hadh,
Hadha, Hadhb, Hmgcs1, Hmox1, Hp, Hsd17b4, Hycc2, Idh1, Idh3a, Idh3b, Idh3g, Ifi27l2a, Ifrd1, Igfbp6, Iscu, Itih5, Itpk1, Kdelr2, Lamtor1, Ldha, Dld, Lgals1, Lgals3, Lmo4, Lpin1,
Lpl, Lrg1, Ltc4s, Ly6a, Ly6c1, Lyz1, Lyz2, MARC2, Marchf5, Mcfd2, Mcrip2, Mdh1, Mgp, Mgst3, Mif, Mknk2, Mpc1, Mpc2, Mrap, Mrpl20, Mrpl27, Mrpl30, Mrpl39, Mrps14, Mrps16,
Mrps6, Msmo1, Mt1, Mt2, Myl6, Nabp1, Ndufa1, Ndufa10, Ndufa11, Ndufa12, Ndufa13, Ndufa2, Ndufa3, Ndufa5, Ndufa6, Ndufa7, Ndufa8, Ndufa9, Ndufab1, Ndufb11, Ndufb3, Ndufb4, Ndufb5, Ndufb8, Ndufb9,
Ndufc1, Ndufc2, Ndufs2, Ndufs3, Ndufs5, Ndufs6, Ndufs7, Ndufs8, Ndufv3, Nme1, Npc2, Nptn, Nsdhl, Nudt7, Oaf, Ormdl3, Pabpc1, Pank3, Pcca, Pdhb, Pdk4, Pebp1, Pex16, Pgd, Pgk1,
Plaat3, Plbd1, Plin2, Pltp, Pmm1, Pmpcb, Pmvk, Pnpla2, Pnpla8, Rbp4, Pparg, Ppp2r5a, Prdx3, Prnp, Prxl2a, Psmb5, Psmb8, Psme1, Psme2, Pmp22, Qdpr, Retn, Rgs2, S100a4, Sat1,
Sc5d, Cd36, Scd1, Sdha, Sdhb, Sdhd, Selenbp1, Selenop, Serping1, Sh3bgrl, Slc16a1, Slc1a5, Slc25a20, Slc25a3, Snrk, Acat2, Sod1, Sod2, Sorbs1, Sowahc, Sptssa, Sqstm1, Steap4, Sucla2, Suclg1,
Syap1, Taldo1, Tax1bp3, Me1, Tecr, Thrsp, Timm8b, Tlcd2, Tmed5, Tmem126a, Tmem147, Tmem45b, Tnfrsf12a, Tob1, Tpi1, Trf, Tsc22d1, Tspan3, Tspo, Ubd, Ucp1, Uqcr10, Uqcr11, Uqcrb, Uqcrc1,
Uqcrc2, Uqcrfs1, Uqcrh, Vti1b
